LJP007 A549 24H-dasatinib-0.12
Homo sapiens, Enrichr library LINCS L1000 Chem Pert

Set type: genes differentially expressed after treatment with a drug or compound
Resource: https://clue.io/

Up-regulated or higher (15):
AGR2, AKR1C1, AKR1C2, APOD, AQP3, CTSB, CYBA, GPX2, GPX3, IGFBP2, MLPH, PTGS2, RARRES1, REEP1, TSKU

Down-regulated or lower (5):
- CCL2 (C-C motif chemokine ligand 2)
- SERPINB2 (serpin family B member 2)
- SERPINE1 (serpin family E member 1)
- TPM1 (tropomyosin 1)
- WT1 (WT1 transcription factor)
